Gene set: mebendazole-2300
Species: Homo sapiens
Database: Harmonizome dataset CMAP Signatures of Differentially Expressed Genes for Small Molecules
Set type: small molecule perturbation
Association: gene-small molecule associations by differential expression of gene following small molecule perturbation
Measurement: gene expression by microarray

Increased expression (96):
- AKAP7 (A-kinase anchoring protein 7)
- ALDOB (aldolase, fructose-bisphosphate B)
- APBA2 (amyloid beta precursor protein binding family A member 2)
- AREG (amphiregulin)
- ATF3 (activating transcription factor 3)
- BORCS6 (BLOC-1 related complex subunit 6)
- C22orf46P (chromosome 22 open reading frame 46, pseudogene)
- CACNG1 (calcium voltage-gated channel auxiliary subunit gamma 1)
- CALD1 (caldesmon 1)
- CD28 (CD28 molecule)
- CDC42BPA (CDC42 binding protein kinase alpha)
- CEMIP (cell migration inducing hyaluronidase 1)
- CFHR4 (complement factor H related 4)
- CLDN1 (claudin 1)
- CSN3 (casein kappa)
- CYP17A1 (cytochrome P450 family 17 subfamily A member 1)
- CYP2W1 (cytochrome P450 family 2 subfamily W member 1)
- DMP1 (dentin matrix acidic phosphoprotein 1)
- DSC2 (desmocollin 2)
- DUSP4 (dual specificity phosphatase 4)
- EGR1 (early growth response 1)
- EIF2S2 (eukaryotic translation initiation factor 2 subunit beta)
- ETS2 (ETS proto-oncogene 2, transcription factor)
- ETV5 (ETS variant transcription factor 5)
- F5 (coagulation factor V)
- FOSL1 (FOS like 1, AP-1 transcription factor subunit)
- FRMD1 (FERM domain containing 1)
- G0S2 (G0/G1 switch 2)
- GMPR (guanosine monophosphate reductase)
- GRB10 (growth factor receptor bound protein 10)
- GREB1 (growth regulating estrogen receptor binding 1)
- GSTA1 (glutathione S-transferase alpha 1)
- HCG4 (HLA complex group 4)
- HLA-DQB1 (major histocompatibility complex, class II, DQ beta 1)
- HYAL4 (hyaluronidase 4)
- ICA1 (islet cell autoantigen 1)
- ICAM1 (intercellular adhesion molecule 1)
- ICOSLG (inducible T cell costimulator ligand)
- IL23A (interleukin 23 subunit alpha)
- INHBE (inhibin subunit beta E)
- KLF6 (KLF transcription factor 6)
- KLK1 (kallikrein 1)
- KREMEN2 (kringle containing transmembrane protein 2)
- LAT2 (linker for activation of T cells family member 2)
- LENEP (lens epithelial protein)
- LIF (LIF interleukin 6 family cytokine)
- LOC157562
- LPIN1 (lipin 1)
- MAFF (MAF bZIP transcription factor F)
- MALL (mal, T cell differentiation protein like)
- MMP11 (matrix metallopeptidase 11)
- MSI1 (musashi RNA binding protein 1)
- MTSS2 (MTSS I-BAR domain containing 2)
- MYL4 (myosin light chain 4)
- NEAT1 (nuclear paraspeckle assembly transcript 1)
- NME5 (NME/NM23 family member 5)
- NR2E3 (nuclear receptor subfamily 2 group E member 3)
- NR4A1 (nuclear receptor subfamily 4 group A member 1)
- PHLDA1 (pleckstrin homology like domain family A member 1)
- PHOX2A (paired like homeobox 2A)
- PHTF2 (putative homeodomain transcription factor 2)
- PIK3CD (phosphatidylinositol-4,5-bisphosphate 3-kinase catalytic subunit delta)
- PLA2G2A (phospholipase A2 group IIA)
- PML (PML nuclear body scaffold)
- PRKCA (protein kinase C alpha)
- PRKG2 (protein kinase cGMP-dependent 2)
- PTPRCAP (protein tyrosine phosphatase receptor type C associated protein)
- RAD54L2 (RAD54 like 2)
- RALGPS2 (Ral GEF with PH domain and SH3 binding motif 2)
- RASGRP2 (RAS guanyl releasing protein 2)
- RASSF2 (Ras association domain family member 2)
- RPS4Y1 (ribosomal protein S4 Y-linked 1)
- RS1 (retinoschisin 1)
- RSL1D1 (ribosomal L1 domain containing 1)
- RUNX1 (RUNX family transcription factor 1)
- S100A13 (S100 calcium binding protein A13)
- SEMA5A (semaphorin 5A)
- SERPINB13 (serpin family B member 13)
- SH3TC1 (SH3 domain and tetratricopeptide repeats 1)
- SIPA1L1 (signal induced proliferation associated 1 like 1)
- SLC1A4 (solute carrier family 1 member 4)
- SLC45A2 (solute carrier family 45 member 2)
- SLC7A11 (solute carrier family 7 member 11)
- SPOCK2 (SPARC (osteonectin), cwcv and kazal like domains proteoglycan 2)
- SRCAP (Snf2 related CREBBP activator protein)
- SYDE1 (synapse defective Rho GTPase activating protein 1)
- TAS2R10 (taste 2 receptor member 10)
- TECPR2 (tectonin beta-propeller repeat containing 2)
- TLR2 (toll like receptor 2)
- TM4SF5 (transmembrane 4 L six family member 5)
- TRIM49 (tripartite motif containing 49)
- WHRN (whirlin)
- ZBTB43 (zinc finger and BTB domain containing 43)
- ZC3H7B (zinc finger CCCH-type containing 7B)
- ZNF76 (zinc finger protein 76)
- ZYX (zyxin)

Decreased expression (99):
- MAP9 (microtubule associated protein 9)
- EIF5A2 (eukaryotic translation initiation factor 5A2)
- TESK2 (testis associated actin remodelling kinase 2)
- LOC390998
- BCL11B (BCL11 transcription factor B)
- RBM4B (RNA binding motif protein 4B)
- ZNF85 (zinc finger protein 85)
- SETD1A (SET domain containing 1A, histone lysine methyltransferase)
- USP19 (ubiquitin specific peptidase 19)
- C19orf73 (chromosome 19 open reading frame 73)
- LY6D (lymphocyte antigen 6 family member D)
- ADGRG2 (adhesion G protein-coupled receptor G2)
- ASH1L (ASH1 like histone lysine methyltransferase)
- RHPN1-AS1 (RHPN1 antisense RNA 1)
- IGSF1 (immunoglobulin superfamily member 1)
- KCNJ3 (potassium inwardly rectifying channel subfamily J member 3)
- THOP1 (thimet oligopeptidase 1)
- NFKBIL1 (NFKB inhibitor like 1)
- SALL2 (spalt like transcription factor 2)
- LINC00115 (long independently transcribed non-coding RNA 115)
- VPS50 (VPS50 subunit of EARP/GARPII complex)
- DNMT3A (DNA methyltransferase 3 alpha)
- ID2 (inhibitor of DNA binding 2)
- TUBA4A (tubulin alpha 4a)
- SIX1 (SIX homeobox 1)
- NPIPB3 (nuclear pore complex interacting protein family member B3)
- PRKX (protein kinase cAMP-dependent X-linked catalytic subunit)
- NPM3 (nucleophosmin/nucleoplasmin 3)
- RNF38 (ring finger protein 38)
- PRKAA1 (protein kinase AMP-activated catalytic subunit alpha 1)
- OSGEPL1 (O-sialoglycoprotein endopeptidase like 1)
- CA5BP1 (carbonic anhydrase 5B pseudogene 1)
- DEAF1 (DEAF1 transcription factor)
- USP20 (ubiquitin specific peptidase 20)
- NUP42 (nucleoporin 42)
- CLCN6 (Cl-/H+ antiporter 6)
- PTPRU (protein tyrosine phosphatase receptor type U)
- ZBTB6 (zinc finger and BTB domain containing 6)
- ZNF675 (zinc finger protein 675)
- ITPKB (inositol-trisphosphate 3-kinase B)
- GNL1 (G protein nucleolar 1)
- CA2 (carbonic anhydrase 2)
- HOXC6 (homeobox C6)
- H2AC13 (H2A clustered histone 13)
- C11orf68 (chromosome 11 open reading frame 68)
- HTR1E (5-hydroxytryptamine receptor 1E)
- RCOR3 (REST corepressor 3)
- CLN6 (CLN6 transmembrane ER protein)
- GNA13 (G protein subunit alpha 13)
- HPN (hepsin)
- MAFB (MAF bZIP transcription factor B)
- TM6SF1 (transmembrane 6 superfamily member 1)
- HSPA1L (heat shock protein family A (Hsp70) member 1 like)
- WDR4 (WDR4 tRNA N7-guanosine methyltransferase non-catalytic subunit)
- ELOVL4 (ELOVL fatty acid elongase 4)
- SPACA9 (sperm acrosome associated 9)
- FOXD1 (forkhead box D1)
- FAM114A2 (family with sequence similarity 114 member A2)
- TRIM25 (tripartite motif containing 25)
- SYBU (syntabulin)
- TAF13 (TATA-box binding protein associated factor 13)
- ZFHX2 (zinc finger homeobox 2)
- SLC25A10 (solute carrier family 25 member 10)
- BRINP3 (BMP/retinoic acid inducible neural specific 3)
- GTPBP3 (GTP binding protein 3, mitochondrial)
- ZNF248 (zinc finger protein 248)
- F3 (coagulation factor III, tissue factor)
- LAS1L (LAS1 like ribosome biogenesis factor)
- ZNF205 (zinc finger protein 205)
- PCDHA6 (protocadherin alpha 6)
- ZKSCAN4 (zinc finger with KRAB and SCAN domains 4)
- ARID4A (AT-rich interaction domain 4A)
- DENND4A (DENN domain containing 4A)
- CRY2 (cryptochrome circadian regulator 2)
- BCLAF1 (BCL2 associated transcription factor 1)
- PRR15L (proline rich 15 like)
- METTL16 (methyltransferase 16, RNA N6-adenosine)
- CLCN2 (chloride voltage-gated channel 2)
- MSANTD2 (Myb/SANT DNA binding domain containing 2)
- DYNC2H1 (dynein cytoplasmic 2 heavy chain 1)
- PITX2 (paired like homeodomain 2)
- NT5E (5'-nucleotidase ecto)
- MED15 (mediator complex subunit 15)
- SPSB1 (splA/ryanodine receptor domain and SOCS box containing 1)
- PRF1 (perforin 1)
- RNF39 (ring finger protein 39)
- CHST12 (carbohydrate sulfotransferase 12)
- PPP1R3C (protein phosphatase 1 regulatory subunit 3C)
- PPIP5K1 (diphosphoinositol pentakisphosphate kinase 1)
- SP1 (Sp1 transcription factor)
- MAP3K2 (mitogen-activated protein kinase kinase kinase 2)
- ZNF35 (zinc finger protein 35)
- PMM1 (phosphomannomutase 1)
- FKBP5 (FKBP prolyl isomerase 5)
- PHEX (phosphate regulating endopeptidase X-linked)
- EPHX2 (epoxide hydrolase 2)
- NPY5R (neuropeptide Y receptor Y5)
- MATK (megakaryocyte-associated tyrosine kinase)
- KCNN2 (potassium calcium-activated channel subfamily N member 2)
